# CPC006 HT115 6H-nifedipine-10.0

Organism: Homo sapiens
Source: Enrichr library LINCS L1000 Chem Pert
Set type: genes differentially expressed after treatment with a drug or compound
Resource: https://clue.io/

Up-regulated or higher (130):
SPICE1, YWHAE, ARRB2, ERLIN1, CADM4, NOX4, HESX1, ANK1, COCH, RETREG2, DR1, ASPH, COG2, IFT122, CTSZ, CCN4, PTPRC, ALOX5AP, ZSWIM1, NPM1, CALU, ARL2BP, ITGB6, DOCK6, RIMS2,
CDHR1, MACROH2A1, ISG20, NPHS1, AHSA1, SLC35A1, ZNF443, NR0B1, SERPINB3, POU3F2, IER3IP1, AFF1, BAZ2A, IFNA2, ADK, ATF7IP, TANC2, HTRA1, ITGB5, BMP3, IL13RA1, CYP3A43, LSM5, LGI1, PPP2R5A,
TCF7, CTTN, NPHS2, PRB1, CD24, SIGLEC8, NCAPD2, ABAT, HBS1L, RAC2, NCKAP1, AURKA, PPP6R1, LDHC, PTMA, LOC100287387, PUM3, SLC35E2A, ARFIP2, DTNA, RNASEH2A, ATP2B4, CACNB1, KLK10, SLC38A6,
BLOC1S1, TALDO1, HHLA1, TCF3, NRF1, PRPF40A, MIS18A, B9D2, PLEKHH3, IRX5, KRT33A, NPHP1, CHMP4A, ASB4, CDK17, FAM234B, NR0B2, OSM, AVP, GM2A, KLK2, HAVCR1, PLSCR2, NQO2, ALDH7A1,
CIB2, GUCY1B1, ARHGEF16, PID1, AP1S1, NUBP2, USP6NL, BRAP, RFNG, CRB1, ADAMTS8, PRDM10, HOXA2, GDI2, ARHGAP15, CTSS, PRDM16, NPHP4, IGFBP6, FUT9, RRN3, APOOL, NR3C1, NUP98, DECR2,
SRCAP, KCTD14, LOX, HNRNPR, EIF4ENIF1

Down-regulated or lower (64):
- ADCYAP1 (adenylate cyclase activating polypeptide 1)
- ADM (adrenomedullin)
- AK2 (adenylate kinase 2)
- AOX1 (aldehyde oxidase 1)
- AP4E1 (adaptor related protein complex 4 subunit epsilon 1)
- APOC4 (apolipoprotein C4)
- ARMH3 (armadillo like helical domain containing 3)
- ARSD (arylsulfatase D)
- ASGR2 (asialoglycoprotein receptor 2)
- ATG9A (autophagy related 9A)
- ATP6V0E1 (ATPase H+ transporting V0 subunit e1)
- BBIP1 (BBSome interacting protein 1)
- BICD2 (BICD cargo adaptor 2)
- BPIFA1 (BPI fold containing family A member 1)
- CAMLG (calcium modulating ligand)
- CCDC106 (coiled-coil domain containing 106)
- CCHCR1 (coiled-coil alpha-helical rod protein 1)
- CD207 (CD207 molecule)
- CDC40 (cell division cycle 40)
- CEP83 (centrosomal protein 83)
- CFLAR (CASP8 and FADD like apoptosis regulator)
- CLIC4 (CLIC family member 4)
- CNPY2 (canopy FGF signaling regulator 2)
- CPA3 (carboxypeptidase A3)
- CREB3L1 (cAMP responsive element binding protein 3 like 1)
- CYP1A2 (cytochrome P450 family 1 subfamily A member 2)
- DFFB (DNA fragmentation factor subunit beta)
- DICER1 (dicer 1, ribonuclease III)
- DNPH1 (2'-deoxynucleoside 5'-phosphate N-hydrolase 1)
- E2F2 (E2F transcription factor 2)
- EPHX2 (epoxide hydrolase 2)
- ESR1 (estrogen receptor 1)
- FAM149B1 (family with sequence similarity 149 member B1)
- FERMT2 (FERM domain containing kindlin 2)
- FSD1 (fibronectin type III and SPRY domain containing 1)
- GABRR2 (gamma-aminobutyric acid type A receptor subunit rho2)
- GALE (UDP-galactose-4-epimerase)
- GATA2 (GATA binding protein 2)
- GATA3 (GATA binding protein 3)
- GPR21 (G protein-coupled receptor 21)
- GRB10 (growth factor receptor bound protein 10)
- GRIN1 (glutamate ionotropic receptor NMDA type subunit 1)
- HPRT1 (hypoxanthine phosphoribosyltransferase 1)
- HYAL4 (hyaluronidase 4)
- IL17RC (interleukin 17 receptor C)
- KCNJ12 (potassium inwardly rectifying channel subfamily J member 12)
- LHCGR (luteinizing hormone/choriogonadotropin receptor)
- LHX1 (LIM homeobox 1)
- LRFN4 (leucine rich repeat and fibronectin type III domain containing 4)
- MTCL1 (microtubule crosslinking factor 1)
- NOP14-AS1 (NOP14 antisense RNA 1)
- OXA1L (OXA1L mitochondrial inner membrane insertase)
- PKLR (pyruvate kinase L/R)
- PLOD3 (procollagen-lysine,2-oxoglutarate 5-dioxygenase 3)
- RAD50 (RAD50 double strand break repair protein)
- RPP38 (ribonuclease P/MRP subunit p38)
- SOX11 (SRY-box transcription factor 11)
- SQSTM1 (sequestosome 1)
- TADA3 (transcriptional adaptor 3)
- TAF1A (TATA-box binding protein associated factor, RNA polymerase I subunit A)
- TIMM17B (translocase of inner mitochondrial membrane 17B)
- TM9SF3 (transmembrane 9 superfamily member 3)
- UGGT1 (UDP-glucose glycoprotein glucosyltransferase 1)
- WWOX (WW domain containing oxidoreductase)
